Organism: Homo sapiens
Source: ChEA3 benchmark signatures
Content: genes that go down after a single transcription factor is knocked out, knocked down or overexpressed (GEO study)

Genes (203):
ABLIM1, ACADVL, ACTA2, ACTN4, AHCYL1, ANOS1, ANXA2, APLP2, ARFGAP2, ARFIP2, ARPP19, ATF3, ATN1, ATP1A1, ATP5F1E, ATP6AP2, ATP6V0B, ATP6V0C, ATP6V1F, B2M, BAX, BCAP31, BEX3, BRD2, BRD8,
BUB3, CALM3, CARS1, CCN2, CCNG1, CD151, CD59, CD63, CD9, CD99, CDC42SE1, CDK1, CDK5RAP3, CDKN1A, CELF2, CHMP2A, CLIC1, CNOT3, COPB1, COX6C, COX7A2, COX8A, CSRP2, CST3, CTBP2,
CUL5, CUTA, DCXR, DDAH1, DDB1, DDB2, DDR1, DDX17, DDX39B, DNPH1, DSP, DUSP1, EEF1A1, EEF1B2, EEF1D, EFNB2, ENSA, FAM50A, FAM8A1, FAU, FIBP, GAS6, GDI1, GSTO1, GSTP1,
GUSB, H2AZ2, HLA-A, HLA-B, HLA-C, HLA-G, HMGN2, HNRNPAB, HSD17B12, HSP90B1, HSPA1B, HTRA1, ID2, ID4, IER3, INPP5D, IRS2, ITGAV, ITM2C, JTB, LAGE3, LAMP1, LDOC1, MBOAT7, MCCC2,
MEA1, MTCH1, MYO5C, NDUFA3, NHLH2, NPM1, NUCKS1, NUP62, NUSAP1, OFD1, OPHN1, PACSIN2, PAX6, PBX2, PI4KAP2, PLS3, POLD1, PPT1, PRCP, PRKAR1A, PSMA1, RAC1, RACK1, RGS10, RING1,
RPL13A, RPL17, RPL19, RPL23A, RPL27, RPL27A, RPL28, RPL37A, RPL38, RPL39, RPL41, RPL7, RPLP1, RPLP2, RPRM, RPS10, RPS12, RPS13, RPS18, RPS19, RPS21, RPS23, RPS24, RPS27, RPS27L,
RPS3, RPS4X, RPS5, RRM1, RRM2, RTN4, SAT1, SDF2L1, SESN1, SLC25A5, SLIT2, SNRNP200, SNX3, SOX3, SPARC, SRSF6, STAT3, STK24, TAF10, TBL1X, TCF7, TIMP1, TMBIM6, TMSB15A, TNFRSF10B,
TNKS2, TOMM7, TP53, TPT1, TRIM28, TSEN34, TSG101, TSPAN13, TUBB, TXNL1, TYMS, UBA1, UBB, UBE2C, UBE2M, UBE2S, USP11, USP9X, VAT1, VIM, VPS26A, XIST, YWHAE, ZNF264, ZNF274,
ZNF331, ZNF580, ZWINT

Experiment: TP53 KD HUMAN GSE1676 CREEDSID GENE 1784 DOWN
